Methyl aminolevulinate (hydrochloride)_NCI-H460
Homo sapiens, Harmonizome dataset Tahoe Therapeutics Tahoe 100M Perturbation Atlas

Methyl aminolevulinate (hydrochloride) perturbation in NCI-H460 cell line (Tahoe Therapeutics)

Set type: drug perturbation
Association: gene-drug perturbation associations by differential expression of gene following drug perturbation
Measurement: gene expression by RNA-seq

Increased expression (100):
- IGFBP3 (insulin like growth factor binding protein 3)
- HERC4 (HECT and RLD domain containing E3 ubiquitin protein ligase 4)
- FTH1 (ferritin heavy chain 1)
- CRIM1 (cysteine rich transmembrane BMP regulator 1)
- SAMD4A (sterile alpha motif domain containing 4A)
- MCL1 (MCL1 apoptosis regulator, BCL2 family member)
- VMP1 (vacuole membrane protein 1)
- SDK1 (sidekick cell adhesion molecule 1)
- SMOC1 (SPARC related modular calcium binding 1)
- SRGAP1 (SLIT-ROBO Rho GTPase activating protein 1)
- RABGEF1 (RAB guanine nucleotide exchange factor 1)
- COPA (coat protein complex I subunit alpha)
- STC1 (stanniocalcin 1)
- AKAP13 (A-kinase anchoring protein 13)
- P4HB (prolyl 4-hydroxylase subunit beta)
- RNF145 (ring finger protein 145)
- KMT2E (lysine methyltransferase 2E (inactive))
- AKAP12 (A-kinase anchoring protein 12)
- GPRC5A (G protein-coupled receptor class C group 5 member A)
- TBC1D8 (TBC1 domain family member 8)
- GOLGA4 (golgin A4)
- MSN (moesin)
- VEGFA (vascular endothelial growth factor A)
- FLNB (filamin B)
- PDGFA (platelet derived growth factor subunit A)
- FMNL2 (formin like 2)
- MFSD12 (major facilitator superfamily domain containing 12)
- TAF15 (TATA-box binding protein associated factor 15)
- PDIA6 (protein disulfide isomerase family A member 6)
- CHD1 (chromodomain helicase DNA binding protein 1)
- RPS18 (ribosomal protein S18)
- NGLY1 (N-glycanase 1)
- PRKRIP1 (PRKR interacting protein 1)
- EEF2 (eukaryotic translation elongation factor 2)
- KDM6A (lysine demethylase 6A)
- COL4A6 (collagen type IV alpha 6 chain)
- BNIP3 (BCL2 interacting protein 3)
- UBA6 (ubiquitin like modifier activating enzyme 6)
- ITPRID2 (ITPR interacting domain containing 2)
- HIVEP2 (HIVEP zinc finger 2)
- ERRFI1 (ERBB receptor feedback inhibitor 1)
- NIPA1 (NIPA magnesium transporter 1)
- CTBP2 (C-terminal binding protein 2)
- FAM219A (family with sequence similarity 219 member A)
- NUP58 (nucleoporin 58)
- FAM13B (family with sequence similarity 13 member B)
- AUTS2 (activator of transcription and developmental regulator AUTS2)
- MACF1 (microtubule actin crosslinking factor 1)
- MT2A (metallothionein 2A)
- RPL3 (ribosomal protein L3)
- ANKRD11 (ankyrin repeat domain 11)
- PGM3 (phosphoglucomutase 3)
- RPL21 (ribosomal protein L21)
- PTEN (phosphatase and tensin homolog)
- DNER (delta/notch like EGF repeat containing)
- RBPJ (recombination signal binding protein for immunoglobulin kappa J region)
- SRRM2 (serine/arginine repetitive matrix 2)
- NBEAL1 (neurobeachin like 1)
- TMEM165 (transmembrane protein 165)
- ANKRD36 (ankyrin repeat domain 36)
- N4BP2L2 (NEDD4 binding protein 2 like 2)
- ACBD3 (acyl-CoA binding domain containing 3)
- MOSMO (modulator of smoothened)
- NCOR2 (nuclear receptor corepressor 2)
- HMGA2 (high mobility group AT-hook 2)
- GLRX (glutaredoxin)
- PPFIBP1 (PPFIB scaffold protein 1)
- RAB6A (RAB6A, member RAS oncogene family)
- MLKL (mixed lineage kinase domain like pseudokinase)
- ATP13A3 (ATPase 13A3)
- BMP6 (bone morphogenetic protein 6)
- DOCK5 (dedicator of cytokinesis 5)
- FNIP1 (folliculin interacting protein 1)
- FAM120A (family with sequence similarity 120 member A)
- SRP54 (signal recognition particle 54)
- YOD1 (YOD1 deubiquitinase)
- TNRC6C (trinucleotide repeat containing adaptor 6C)
- ADAM9 (ADAM metallopeptidase domain 9)
- CITED2 (Cbp/p300 interacting transactivator with ED-rich tail 2)
- DSCAM (DS cell adhesion molecule)
- ZMIZ1 (zinc finger MIZ-type containing 1)
- GSK3B (glycogen synthase kinase 3 beta)
- P4HA1 (prolyl 4-hydroxylase subunit alpha 1)
- PICALM (phosphatidylinositol binding clathrin assembly protein)
- SRRM1 (serine and arginine repetitive matrix 1)
- RCOR1 (REST corepressor 1)
- NPAS2 (neuronal PAS domain protein 2)
- ARHGEF10 (Rho guanine nucleotide exchange factor 10)
- MYH9 (myosin heavy chain 9)
- NCAM1 (neural cell adhesion molecule 1)
- DHFR (dihydrofolate reductase)
- SOS2 (SOS Ras/Rho guanine nucleotide exchange factor 2)
- GIGYF2 (GRB10 interacting GYF protein 2)
- MGST1 (microsomal glutathione S-transferase 1)
- RPS4Y1 (ribosomal protein S4 Y-linked 1)
- XYLT1 (xylosyltransferase 1)
- UBAP1 (ubiquitin associated protein 1)
- NFAT5 (nuclear factor of activated T cells 5)
- GOLPH3 (golgi phosphoprotein 3)
- SEMA3C (semaphorin 3C)

Decreased expression (100):
PDE4D, ASPH, HSPA5, PSD3, CD55, NAMPT, CDH11, NALF1, EFNA5, TXNRD1, PDE10A, COL5A2, FN1, HSP90B1, SMYD3, SPOCK1, NRCAM, ZC3HAV1, PLCB1, HSP90AA1, CYP1B1, MDM2, SLC7A11, COL8A1, HSPD1,
TM4SF1, TMSB10, HNRNPA2B1, DPP10, CDH13, NCOA7, PRKN, TRIO, SLC39A8, CXCL8, PGK1, PDE3A, SEMA3A, GRAMD1B, TNPO1, BASP1, DGKD, TFPI2, P3H2, GDA, PLEKHA5, PTGR1, RPS24, PALLD, HSP90AB1,
PM20D1, GNAS, AKR1C1, SLC2A13, ANTXR1, MAML3, ABL2, GAPDH, LDHA, NUCKS1, MYOF, ABCC2, PBX1, ANXA1, BZW1, PTPRM, DYNC1H1, COL4A5, DOCK4, RBM39, ANK3, TBXT, TPT1, POLR2A, SLC7A2,
ENO1, RBMS3, RGS2, CDK6, CREB5, RPLP1, IGF1R, CADM2, CACNA2D3, LSAMP, YWHAE, CENPF, SRGN, EZR, SPTBN1, PRKD3, INHBA, RPS4X, EIF4A1, ANXA2, SH3KBP1, RPLP0, TUSC3, MAP1B, SCD
